Liver RNA M40 Module (Mediumpurple3) PMID26900923
Mus musculus, Enrichr library HDSigDB Mouse 2021

Study: PMID:26900923
Set type: gene signatures collected for Huntington's disease research
Resource: https://www.hdinhd.org/

Genes (341):
Elovl1 Eif1b Dhdds Rbck1 Farsb Ttc4 Ints4 Tra2b Cox15 Dctn5 Them6 Ttll1 Bbs5 Smpd4 Scfd2 Faap20 Nle1 Rtn4ip1 Ttc27 Exosc9 Tmem9b Dgka U2af1l4 Srek1ip1 Nol12
Mettl23 Acmsd Mmp19 Pigbos1 Dnlz Dtymk Rccd1 Agpat5 Pidd1 Hyal1 Mrm2 Ccdc43 Imp4 Hspbp1 Slc25a38 Gnat2 Nsfl1c Parp9 Alyreffm7 Lman2 Slc10a7 Timeless Coro2a Tmx2 Slc16a6
Dus2 Gla Os9 Polr2g Bcs1l Rnf135 Flad1 Pigq Rrp7a Sympk Flywch1 Hexim2 Stat5a Mrpl16 Med8 Chid1 Aar2 Lig3 Hsf2bp Fbxw5 Rars2 Mrpl36 Rab11fip3 Snx19 Shkbp1
Vps45 Pmm2 Josd2 Eipr1 Ankrd46 Mettl17 Neu2 Syt11 Iqcc Nt5m Tmem120a Kif9 Gcn1 Exoc3 Cd2bp2 Ap2b1 Ston2 Tbrg1 Tmem62 Smarcd3 Polr2d Gtf2h3 Ints10 Nap1l4 Ybey
Wrap53 Ears2 Sppl2b Hspb8 Ccdc138 Slc25a35 Elp6 Swsap1 Eme2 Ggcx Slc26a6 Pdzd11 Lrp11 Mlh1 Lyrm7 Mrps17 Gbf1 Dpm2 Pex2 Hspa14 Pick1 Cby1 Naa80 Uros Stimate
Tars2 Cops8 Sh3gl1 Mrpl4 Mtap Snap47 Elp2 Stx18 Tefm Jmjd8 Anp32e Tsfm Tomm5 Uba1 Taco1 Mrpl19 Trub2 Cyb5rl Nup85 Eftud2 Atp4a Sf3b3 Pef1 Entpd6 St8sia3
Smarca4 Usp5 Ebna1bp2 Rogdi Mettl1 Snrpd1 Ppa1 Lcn12 Atpsckmt Spryd3 Tmem186 Cdipt Exosc10 Xpo1 Abca3 Scoc Oma1 Pfn4 Polr3k Elac2 Tssc4 Ap1b1 Commd2 Aspdh Ece2
Snrnp35 Lta4h Pyroxd2 Ndor1 Rmnd5b Znhit3 Fam120c Recql Cd151 Dlst Nr1h3 Otub2 Tmem184c Gstcd Tdp1 Zcchc17 Tmem109 Ptges2 Miga2 Ggct Gid8 Nhlrc1 Trmt5 Sae1 Gale
Dpp3 Prpf38a Lmf2 Coq3 Ube2l3 Mrps2 Tmem19 Alg3 Gpatch4 Arfgap2 Ppp6r1 Gmpr2 Zbed3 Xpnpep1 Atf6b Gpr39 Tchp Pop1 Ube2v2 Tyw2 Tufm Ddx56 Psmd10 Trappc9 G3bp2
Hgs Arl6 Arl6ip5 Mrpl10 Col15a1 Amacr Tsen15 Def8 Eif2d Mmd2 Hapln1 Nnmt Parp1 Mkrn2os Chd1l Fbxw8 Get3 Spout1 Nmral1 Cptp Stx7 Shc1 Ap2m1 Hnrnpm Zkscan3
Mcat Mrps31 Arfgap1 Smarcb1 Spata17 Psmf1 Dis3l Plrg1 Atxn10 Ddx39b Ovca2 Nudt18 Ints14 Pin1rt1 Saal1 Nsf Itfg2 Abca2 Pigt Naa20 Wdr25 Lypla2 Glyr1 Clic3 Scamp5
Kctd7 Cndp1 Hltf Ptrh1 Ints1 Grb2 Slc25a45 Ruvbl2 Treh Atg4b Tsc22d1 Slc45a3 Trappc11 Pgap6 Thop1 Col20a1 Mrps27 Psmg3 Srsf3 Tsn Prmt7 Trmt6 Diablo Mrps12 Rnf144b
Hdhd5 Ndufaf5 Vps52 Lrrc57 Cndp2 Mrpl46 Elp5 Szt2 Zbp1 Mon1b Mus81 Tbc1d7 Prpf31 Glt8d1 Pycr2 Tmem69 Ppip5k1 Prim1 Isg20 Pop7 Ap3s2 Invs Pofut1 Prkdc Nudt22
Borcs8 Wdr46 Atic Vps53 Eif2b2 Ppp1r11 Gpn1 Nif3l1 Uck1 Taf11 Ccdc51 Pigo Rtl8a Cars2 Slc34a2 Ndufaf1
